CRCGN016_MCF10A.WT.HP_24H:E23
Homo sapiens, Harmonizome dataset Carcinogenome Chemical Perturbation Carcinogenicity Signatures

o,o-dimethyl s-[(4-oxo-1,2,3-benzotriazin-3(4h)-yl)methyl] dithiophosphate 33.95 um perturbation at 24 h in MCF10A.WT.HP (Carcinogenome)

Set type: small molecule perturbation
Association: gene-small molecule perturbation associations by differential expression of gene following small molecule perturbation
Measurement: gene expression by L1000 assay

Increased expression (9):
BAMBI, OXSR1, DNAJB2, NCK2, TBX2, NUCB2, WIF1, CADM1, WDR41

Decreased expression (25):
- GDF15 (growth differentiation factor 15)
- HOXA5 (homeobox A5)
- MSMO1 (methylsterol monooxygenase 1)
- FASTKD5 (FASTK mitochondrial RNA regulator 5)
- CAB39 (calcium binding protein 39)
- SCYL3 (SCY1 like pseudokinase 3)
- ALDOC (aldolase, fructose-bisphosphate C)
- HMG20B (high mobility group 20B)
- CIAPIN1 (cytokine induced apoptosis inhibitor 1)
- HSPA8 (heat shock protein family A (Hsp70) member 8)
- NSDHL (NAD(P) dependent 3-beta-hydroxysteroid dehydrogenase NSDHL)
- GADD45B (growth arrest and DNA damage inducible beta)
- SLC2A6 (solute carrier family 2 member 6)
- HOXA4 (homeobox A4)
- TRIM68 (tripartite motif containing 68)
- TRAPPC3 (trafficking protein particle complex subunit 3)
- LYPLA1 (lysophospholipase 1)
- LSM5 (LSM5 homolog, U6 small nuclear RNA and mRNA degradation associated)
- KBTBD2 (kelch repeat and BTB domain containing 2)
- MELK (maternal embryonic leucine zipper kinase)
- RNF19B (ring finger protein 19B)
- NR2F6 (nuclear receptor subfamily 2 group F member 6)
- ABCF3 (ATP binding cassette subfamily F member 3)
- ACAA1 (acetyl-CoA acyltransferase 1)
- CANT1 (calcium activated nucleotidase 1)
